CRCGN009_HEPG2_24H:A14
Homo sapiens, Harmonizome dataset Carcinogenome Chemical Perturbation Carcinogenicity Signatures

o-aminoazotoluene 20.0 um perturbation at 24 h in HEPG2 (Carcinogenome)

Set type: small molecule perturbation
Association: gene-small molecule perturbation associations by differential expression of gene following small molecule perturbation
Measurement: gene expression by L1000 assay

Increased expression (111):
ABHD4, CDPF1, RPS6KA1, BLCAP, RAP1GAP, CEMIP2, TXNRD1, VAT1, GSTZ1, MAP7, DNAJB2, INPP1, RFNG, DDB2, PCK2, RRS1, NUDT9, MTHFD2, GPER1, ABCB6, LCN2, UBE2A, MICALL1, CCDC86, KEAP1,
KLHL21, ANKRD10, ZBTB35, RAB11FIP1, PRKCD, GNAI1, NOTCH1, SQSTM1, POLD4, CCL2, MLLT11, INPP4B, HERC6, TERF2IP, MVP, TBPL1, TEX10, NOSIP, CCP110, CCDC92, ZFP36, PLS1, KIFBP, CHN1, BACE2,
MTERF3, MINDY1, DIPK1A, ELAC2, LPGAT1, SKIC2, GPC1, PMAIP1, TIMP2, TWF2, CBR3, PIH1D1, CLPX, CEBPD, LSR, AARS1, SRC, CHMP6, PPIE, ADGRG1, ZMAT3, ATG2A, NISCH, TOR1A, HSD17B11,
ARFGAP3, EIF4EBP1, PHGDH, DDIT4, HOXA10, PINK1, FBXW4, FOSL1, TUBB6, CDC25B, BAX, SLC2A6, ATG9A, NT5C2, ATP8B1, TGFB3, PPP4R3A, CYCS, SLC75A1, ZDHHC11B, FDXR, BSDC1, TRIB3, PSMB8, TNFRSF21,
MGAT4B, LRRC41, PHLDA3, BYSL, MAPK13, GADD45A, RAB3B, HMG20B, ARID4B, THSD1, PTPN6

Decreased expression (97):
- PEG10 (paternally expressed 10)
- PLEKHJ1 (pleckstrin homology domain containing J1)
- TCTN1 (tectonic family member 1)
- CDC20 (cell division cycle 20)
- PECR (peroxisomal trans-2-enoyl-CoA reductase)
- TLCD3A (TLC domain containing 3A)
- CCNB2 (cyclin B2)
- AURKB (aurora kinase B)
- PSRC1 (proline and serine rich coiled-coil 1)
- ALDOC (aldolase, fructose-bisphosphate C)
- SOAT2 (sterol O-acyltransferase 2)
- HMGCR (3-hydroxy-3-methylglutaryl-CoA reductase)
- SLC35F2 (solute carrier family 35 member F2)
- ADI1 (acireductone dioxygenase 1)
- FDFT1 (farnesyl-diphosphate farnesyltransferase 1)
- RPIA (ribose 5-phosphate isomerase A)
- CD320 (CD320 molecule)
- PLK1 (polo like kinase 1)
- HMGCS1 (3-hydroxy-3-methylglutaryl-CoA synthase 1)
- CDK1 (cyclin dependent kinase 1)
- LSM6 (LSM6 homolog, U6 small nuclear RNA and mRNA degradation associated)
- HERPUD1 (homocysteine inducible ER protein with ubiquitin like domain 1)
- DERA (deoxyribose-phosphate aldolase)
- PGAM4 (phosphoglycerate mutase family member 4)
- MSRA (methionine sulfoxide reductase A)
- MNAT1 (MNAT1 component of CDK activating kinase)
- MAP4K4 (mitogen-activated protein kinase kinase kinase kinase 4)
- HAT1 (histone acetyltransferase 1)
- IARS2 (isoleucyl-tRNA synthetase 2, mitochondrial)
- IDH1 (isocitrate dehydrogenase (NADP(+)) 1)
- LAP3 (leucine aminopeptidase 3)
- ZNF274 (zinc finger protein 274)
- ST6GALNAC2 (ST6 N-acetylgalactosaminide alpha-2,6-sialyltransferase 2)
- VPS28 (VPS28 subunit of ESCRT-I)
- NRIP1 (nuclear receptor interacting protein 1)
- MYL9 (myosin light chain 9)
- ANO10 (anoctamin 10)
- HMGA2 (high mobility group AT-hook 2)
- OXA1L (OXA1L mitochondrial inner membrane insertase)
- LDHD (lactate dehydrogenase D)
- ISOC1 (isochorismatase domain containing 1)
- GTF2A2 (general transcription factor IIA subunit 2)
- CDKN1B (cyclin dependent kinase inhibitor 1B)
- FGFR4 (fibroblast growth factor receptor 4)
- BZW2 (basic leucine zipper and W2 domains 2)
- CRELD2 (CRELD disulfide isomerase 2)
- SLC25A13 (solute carrier family 25 member 13)
- ZNF528 (zinc finger protein 528)
- DENND2D (DENN domain containing 2D)
- PROS1 (protein S)
- LOC112694756 (uncharaterized LOC112694756)
- NUCKS1 (nuclear casein kinase and cyclin dependent kinase substrate 1)
- PSMG1 (proteasome assembly chaperone 1)
- CCNA2 (cyclin A2)
- B4GAT1 (beta-1,4-glucuronyltransferase 1)
- HEATR1 (HEAT repeat containing 1)
- APOM (apolipoprotein M)
- TCERG1 (transcription elongation regulator 1)
- HS2ST1 (heparan sulfate 2-O-sulfotransferase 1)
- CSK (C-terminal Src kinase)
- LBR (lamin B receptor)
- EPB41L2 (erythrocyte membrane protein band 4.1 like 2)
- CHEK2 (checkpoint kinase 2)
- SDF2L1 (stromal cell derived factor 2 like 1)
- TCEAL4 (transcription elongation factor A like 4)
- AHSG (alpha 2-HS glycoprotein)
- DNAJA3 (DnaJ heat shock protein family (Hsp40) member A3)
- CEBPA (CCAAT enhancer binding protein alpha)
- IDI1 (isopentenyl-diphosphate delta isomerase 1)
- FPGT (fucose-1-phosphate guanylyltransferase)
- EPCIP (exosomal polycystin 1 interacting protein)
- ERBB2 (erb-b2 receptor tyrosine kinase 2)
- GNAS (GNAS complex locus)
- MEFV (MEFV innate immunity regulator, pyrin)
- STMN1 (stathmin 1)
- KDELR2 (KDEL endoplasmic reticulum protein retention receptor 2)
- MRPL12 (mitochondrial ribosomal protein L12)
- MRPL44 (mitochondrial ribosomal protein L44)
- ASTE1 (asteroid structure-specific endonuclease 1)
- OXSM (3-oxoacyl-ACP synthase, mitochondrial)
- NSDHL (NAD(P) dependent 3-beta-hydroxysteroid dehydrogenase NSDHL)
- TCTN2 (tectonic family member 2)
- COPS7A (COP9 signalosome subunit 7A)
- MAK16 (MAK16 homolog)
- MFAP1 (microfibril associated protein 1)
- AMDHD2 (amidohydrolase domain containing 2)
- ZNF835 (zinc finger protein 835)
- USP6NL (USP6 N-terminal like)
- COPB2 (coat protein complex I subunit beta 2)
- TLR4 (toll like receptor 4)
- GPC5 (glypican 5)
- MVD (mevalonate diphosphate decarboxylase)
- BNIP3L (BCL2 interacting protein 3 like)
- TIMM22 (translocase of inner mitochondrial membrane 22)
- PCCB (propionyl-CoA carboxylase subunit beta)
- NUP93 (nucleoporin 93)
- MANF (mesencephalic astrocyte derived neurotrophic factor)
